# Slc6A15 Overexpression Papillary Thyroid GSE157646 1

Organism: Homo sapiens
Source: Enrichr library RNAseq Automatic GEO Signatures Human
Set type: genes differentially expressed between conditions of a GEO RNA-seq study

Up-regulated or higher (250):
ABCB1 AC013461.1 AC027682.1 ACOT9 ACTN1 ACTN4 ADAMTS1 ADAMTSL1 ADAMTSL4 ADCY1 ADGRA2 AHI1 AHRR AJUBA ALCAM ALDH1L2 ALDH3B1 AMOTL2 ANKRD11 ANLN ARHGAP23 ASNS AVPI1 AXL B3GALNT1
BAAT BGN BYSL C1orf198 CAD CADM1 CALD1 CALU CAP2 CAV1 CAVIN2 CCDC80 CCDC85C CCN1 CDC42EP3 CDK6 CHORDC1 CITED2 CLMP CLSTN2 CMIP COL12A1 COL16A1 COL4A2 COL5A1
COL7A1 CPA4 CRACD CREB3L2 CRIM1 DAPK1 DDI2 DDX18 DDX21 DIAPH3 DKK1 DLC1 DNAJC6 DOCK2 DPH1 DYNC1H1 DYSF EDN1 EDN2 EFEMP1 EIF4EBP1 ELL2 EMD ENC1 EPHA4
EPHB2 EPRS1 ERCC2 EZR FAM167A FBN1 FGFR2 FGFRL1 FHDC1 FHL2 FIBCD1 FJX1 FLNC FOSL2 FRMD6 FSTL1 FSTL3 GABBR2 GALNT18 GARS1 GFRA1 GJA5 GLI2 GLIPR1 GPRC5A
GREB1L HHAT HLF HSP90AA1 IARS1 IGF2 IGFBP4 IGFBP5 IL11 IRS1 ITGB1 JADE1 JDP2 JPH2 KCNH1 KIFC3 KLF7 KRT80 KRT81 LATS2 LAYN LEPROT LFNG LIMCH1 LMCD1
LMO4 LOXL4 LRRC4C LY6K MAP1B MAP4 MARS1 MB21D2 MCAM MCM6 MEGF6 MFAP2 MID1 MMP24 MN1 MT1L MT2A MTHFD2 MTSS2 MYBBP1A MYBL1 MYH9 MYL9 MYLK NABP1
NDST1 NDUFC2-KCTD14 NEXN NF2 NOCT NOLC1 NPR3 NPTXR NUAK1 NUP107 PAPPA2 PCK2 PDE7B PDGFRB PDPN PDXK PEA15 PEAR1 PGAM1 PHGDH PID1 PKP2 PLAC8 PLCB4 PLK2
PMEPA1 POGLUT3 PRKCE PRPS1 PRR5L PRSS23 PSAT1 PXDNL PYCR1 RBM24 RCAN1 RGS4 RHOB RHOBTB3 RHOC RIMS2 RND3 RP11-1212A22.1 RTL3 S100A2 SCARF2 SEMA7A SEPTIN5 SHISAL1 SIM1
SIPA1L1 SLC1A5 SLC22A15 SLC22A17 SLC26A2 SLC3A2 SLC48A1 SLC4A8 SLC6A15 SLC7A11 SLC7A5 SLIT3 SMN2 SMURF2 SNAI2 SNAPC1 SORD SPTBN2 SSR3 STC2 STRA6 SYNPO TAGLN TEK TGFB2
TGFBI THBS1 THRB TLN1 TNFAIP1 TNFRSF21 TPM2 TPM4 TRIM67 TSEN15 TTC7A TTYH2 TUB TUBB TUBB2A TUBB3 TUFT1 TXNRD2 TXNRD3 URB1 WARS1 WWC2 XPO6 ZBED2 ZYX

Down-regulated or lower (250):
A4GALT, ABCA12, ABLIM1, AC005077.14, ADAMTS9, ADCY5, ADGRF1, ADORA1, AHCYL1, ANGPTL4, APLP2, ARG2, ARL14EPL, ARL15, ARRB1, ASAP2, ATOSA, ATP6V0A1, ATP6V1A, ATP8A1, B4GALT5, BAIAP2L2, BCO1, BGLAP, BHLHE40,
BHLHE41, BIRC3, C1orf226, C5AR1, CA12, CA2, CACNA2D4, CAMK2N1, CAPG, CARD19, CARD6, CCDC198, CCDC88C, CD58, CDC42EP4, CDC50A, CEBPD, CGNL1, CHST15, CHST9, CLDN1, CLDN2, COBLL1, CORO2B, CTDSPL,
CTNNBIP1, CYSTM1, DBI, DBNDD2, DENND2B, DEPTOR, DOCK4, DOCK9, DUSP6, ELOVL6, EMP1, EPB41, ETV1, ETV6, F11R, FAM174B, FAM3C, FBLN1, FBXO32, FHL1, FUCA1, FURIN, FXYD5, FZD1, GALNT10,
GLUL, GNG4, GPR160, GPRC5C, GRHL1, GSN, GSR, H2AJ, HES1, HGD, HMGB1P3, HMGCS1, HOOK1, HPCAL1, HSD17B7, ICAM1, ID2, IER3, IFNGR2, IL1R1, INAVA, INSIG1, IQSEC2, IRAK2, IRF2BP2,
JADE2, JCAD, KCNK3, KCNN4, KCNQ3, KIF12, KIF13B, KLHL14, LAMB3, LAMC2, LAMP2, LAPTM4B, LAT2, LGR4, LGR5, LPCAT2, LPGAT1, LPIN1, LUM, LYST, MACIR, MAGI1, MAP3K15, MAPK13, MAPKAPK3,
MAT2A, MATN2, MBP, MDFIC, MEGF9, MFSD6, MGAT4A, MKNK2, MSMO1, MTSS1, MYO6, NAMPT, NDST2, NEU1, NPAS2, NPR1, NR1H4, NT5E, NTNG1, NTRK3, OAF, OCLN, PADI3, PAG1, PALM3,
PARP14, PARP9, PAX5, PCCA, PCDH1, PDLIM5, PGPEP1, PLCG2, PLEKHB1, PLLP, PLS1, PLXNA2, POLD4, PPP1R1A, PRDX5, PRKAB1, PRKCD, PTCHD1, RASAL1, RASSF3, RBM47, RELN, RERE, RETREG1, RGL1,
RGS3, RGS9, RHOF, RHPN1, RHPN2, RP11-356M20.1, RP11-407N17.3, RP11-458D21.5, SALL1, SAMD5, SEMA3A, SEMA4B, SEPHS2, SFR1, SFT2D2, SGK2, SGPP2, SHANK1, SHROOM3, SIRPB1, SKAP2, SLC20A1, SLC22A23, SLC25A23, SLC30A1,
SLC35F5, SLC39A8, SLCO4A1, SNTB1, SNTB2, SNX29, SPNS2, SPP1, SPRY4, SPTLC3, SQLE, SQOR, SRGAP2C, ST3GAL1, SULT1C2, TCN2, TENT5A, TERF1, TESC, TGFA, TGM2, TJP3, TLR6, TM7SF2, TMCC3,
TMEM156, TMEM163, TMOD1, TMT1A, TNC, TNIK, TOM1L1, TPD52L1, TRIB2, TRIM38, TRIM55, TRMT9B, TRNP1, TSPAN18, TTC39A, UBASH3B, UBE2F, UBE2L6, UNC5CL, WDR91, WSCD1, ZBTB46, ZFP36L2, ZHX2, ZNRF2

Study: GSE157646
